Gene set: CPC006 A673 6H-wortmannin-10.0
Species: Homo sapiens
Database: Enrichr library LINCS L1000 Chem Pert
Set type: genes differentially expressed after treatment with a drug or compound
Resource: https://clue.io/

Up-regulated or higher (91):
- ACSF2 (acyl-CoA synthetase family member 2)
- ADAM28 (ADAM metallopeptidase domain 28)
- ADCYAP1 (adenylate cyclase activating polypeptide 1)
- ADIPOR2 (adiponectin receptor 2)
- AGK (acylglycerol kinase)
- ALDH7A1 (aldehyde dehydrogenase 7 family member A1)
- ANK2 (ankyrin 2)
- AP3D1 (adaptor related protein complex 3 subunit delta 1)
- API5 (apoptosis inhibitor 5)
- APOBEC3G (apolipoprotein B mRNA editing enzyme catalytic subunit 3G)
- ARHGAP28 (Rho GTPase activating protein 28)
- ARHGAP32 (Rho GTPase activating protein 32)
- ARHGAP33 (Rho GTPase activating protein 33)
- ARID4B (AT-rich interaction domain 4B)
- ARID5B (AT-rich interaction domain 5B)
- ARL6IP4 (ARF like GTPase 6 interacting protein 4)
- ATP2C1 (ATPase secretory pathway Ca2+ transporting 1)
- ATP6V0A1 (ATPase H+ transporting V0 subunit a1)
- AXIN1 (axin 1)
- BIRC2 (baculoviral IAP repeat containing 2)
- BLOC1S1 (biogenesis of lysosomal organelles complex 1 subunit 1)
- BMP3 (bone morphogenetic protein 3)
- BPESC1 (blepharophimosis, epicanthus inversus and ptosis candidate 1)
- BTN3A2 (butyrophilin subfamily 3 member A2)
- C11orf71 (chromosome 11 open reading frame 71)
- CACNB2 (calcium voltage-gated channel auxiliary subunit beta 2)
- CALY (calcyon neuron specific vesicular protein)
- CAPN10 (calpain 10)
- CASP6 (caspase 6)
- CCKBR (cholecystokinin B receptor)
- CCT2 (chaperonin containing TCP1 subunit 2)
- CD209 (CD209 molecule)
- CD4 (CD4 molecule)
- CD40 (CD40 molecule)
- CDC42BPA (CDC42 binding protein kinase alpha)
- CEBPD (CCAAT enhancer binding protein delta)
- CEBPE (CCAAT enhancer binding protein epsilon)
- CFH (complement factor H)
- CHGA (chromogranin A)
- CLCN4 (Cl-/H+ antiporter 4)
- CLEC4A (C-type lectin domain family 4 member A)
- CLEC7A (C-type lectin domain containing 7A)
- CLTB (clathrin light chain B)
- CNTN2 (contactin 2)
- COL19A1 (collagen type XIX alpha 1 chain)
- COL1A2 (collagen type I alpha 2 chain)
- COLGALT2 (collagen beta(1-O)galactosyltransferase 2)
- COQ8A (coenzyme Q8A)
- CSF3R (colony stimulating factor 3 receptor)
- CYP39A1 (cytochrome P450 family 39 subfamily A member 1)
- DACT1 (dishevelled binding antagonist of beta catenin 1)
- DLEC1 (DLEC1 cilia and flagella associated protein)
- DPM2 (dolichyl-phosphate mannosyltransferase subunit 2, regulatory)
- EFR3B (EFR3 homolog B)
- EIF5A (eukaryotic translation initiation factor 5A)
- FAM13B (family with sequence similarity 13 member B)
- FOXG1 (forkhead box G1)
- FOXJ3 (forkhead box J3)
- GPER1 (G protein-coupled estrogen receptor 1)
- GREM2 (gremlin 2, DAN family BMP antagonist)
- GZMH (granzyme H)
- HBB (hemoglobin subunit beta)
- HEMK1 (HemK methyltransferase 1, mitochondrial release factors N(5)-glutamine)
- HERC5 (HECT and RLD domain containing E3 ubiquitin protein ligase 5)
- HESX1 (HESX homeobox 1)
- HIGD1B (HIG1 hypoxia inducible domain family member 1B)
- HIGD2A (HIG1 hypoxia inducible domain family member 2A)
- HK1 (hexokinase 1)
- HNRNPA3 (heterogeneous nuclear ribonucleoprotein A3)
- IGF1R (insulin like growth factor 1 receptor)
- IL27RA (interleukin 27 receptor subunit alpha)
- ITIH4 (inter-alpha-trypsin inhibitor heavy chain 4)
- KNG1 (kininogen 1)
- LHX1 (LIM homeobox 1)
- NPM1 (nucleophosmin 1)
- NRF1 (nuclear respiratory factor 1)
- NUP93 (nucleoporin 93)
- PCK2 (phosphoenolpyruvate carboxykinase 2, mitochondrial)
- RELB (RELB proto-oncogene, NF-kB subunit)
- RRAGA (Ras related GTP binding A)
- SHB (SH2 domain containing adaptor protein B)
- SOX2 (SRY-box transcription factor 2)
- SPICE1 (spindle and centriole associated protein 1)
- SYNE2 (spectrin repeat containing nuclear envelope protein 2)
- TNK2 (tyrosine kinase non receptor 2)
- TPI1 (triosephosphate isomerase 1)
- WASHC3 (WASH complex subunit 3)
- ZNF132 (zinc finger protein 132)
- ZNF821 (zinc finger protein 821)
- ZNF83 (zinc finger protein 83)
- ZNF862 (zinc finger protein 862)

Down-regulated or lower (65):
ABCG1, SLC27A3, CYP2E1, CNIH1, ICAM1, SESN1, LHFPL6, DICER1, PPP1R14B, TMEM109, ATP5PF, RFX1, TCEA1, OPRM1, LPGAT1, NALF2, DNTTIP2, APEX1, PLXNA1, AAK1, HSP90AB1, NOC2L, ZNF586, BDH2, ACO2,
NPAS1, CORO1A, ID3, MELK, CRYZL1, PGGT1B, RFPL2, ARHGDIA, MRPL24, TIMM9, OLFM1, IDH2, PRDX6, PTPRO, CRTAP, RPAP1, LDLRAP1, ARSJ, COL4A3, DPP6, PLSCR2, DHFR, AGRN, EIF4B, HSPH1,
AGFG2, LAMB4, SLC29A1, LMF2, HS3ST1, IL17RC, ITCH, FKBP4, CHL1, CEP104, ANKRA2, STX1A, NUP188, KLHL21, HUS1
